Organism: Homo sapiens
Source: Harmonizome dataset LINCS L1000 CMAP Signatures of Differentially Expressed Genes for Small Molecules
Set type: small molecule perturbation
Association: gene-small molecule associations by differential expression of gene following small molecule perturbation
Measurement: gene expression by L1000 assay

Increased expression (65):
CYBRD1 DUSP6 RGS10 IRS1 ADAT1 MMP11 KLHDC2 NPDC1 GPX4 GPR161 ZBTB16 PLPP2 ANXA3 CDKN1A CTSK FAP SOX4 SNHG32 EDN1 TGIF1 ATP9A CD99 ZNF91 1060P11.3 CAMK2N1
COL3A1 HES1 PLIN1 SYNE2 SLC25A6 ITPRID2 CDK5RAP3 LTA4H IQGAP1 MPDZ IRS2 POLD4 IFI16 DEPP1 CHI3L1 PBX1 VAT1 MACF1 CAMLG GBP2 HSD17B11 RELB RGS5 WDR19 ABCA1
CPS1 MYLK ARG1 TMEM204 GPR37 CD44 NT5E GCC2 TNFSF10 ASPN NONO GALC NOP53 TANK RPS6KA5

Decreased expression (93):
- S100A10 (S100 calcium binding protein A10)
- MSMO1 (methylsterol monooxygenase 1)
- SDC2 (syndecan 2)
- MLLT11 (MLLT11 transcription factor 7 cofactor)
- DHCR24 (24-dehydrocholesterol reductase)
- PHGDH (phosphoglycerate dehydrogenase)
- INSIG1 (insulin induced gene 1)
- PKM (pyruvate kinase M1/2)
- DNAJB1 (DnaJ heat shock protein family (Hsp40) member B1)
- PTGDS (prostaglandin D2 synthase)
- BNIP3 (BCL2 interacting protein 3)
- PCOLCE2 (procollagen C-endopeptidase enhancer 2)
- JCHAIN (joining chain of multimeric IgA and IgM)
- QPRT (quinolinate phosphoribosyltransferase)
- ADA (adenosine deaminase)
- TENT5C (terminal nucleotidyltransferase 5C)
- ARG2 (arginase 2)
- KAZN (kazrin, periplakin interacting protein)
- XBP1 (X-box binding protein 1)
- PYCR1 (pyrroline-5-carboxylate reductase 1)
- RRS1 (regulator of ribosome synthesis 1)
- TOX3 (TOX high mobility group box family member 3)
- P4HA1 (prolyl 4-hydroxylase subunit alpha 1)
- LRRC59 (leucine rich repeat containing 59)
- DDIT4 (DNA damage inducible transcript 4)
- SCARB1 (scavenger receptor class B member 1)
- HSPA5 (heat shock protein family A (Hsp70) member 5)
- HMGCS1 (3-hydroxy-3-methylglutaryl-CoA synthase 1)
- PDZK1IP1 (PDZK1 interacting protein 1)
- TNC (tenascin C)
- IDI1 (isopentenyl-diphosphate delta isomerase 1)
- CXCL1 (C-X-C motif chemokine ligand 1)
- HSPB8 (heat shock protein family B (small) member 8)
- SDC1 (syndecan 1)
- KDELR3 (KDEL endoplasmic reticulum protein retention receptor 3)
- PGM1 (phosphoglucomutase 1)
- RAB11FIP1 (RAB11 family interacting protein 1)
- PPM1H (protein phosphatase, Mg2+/Mn2+ dependent 1H)
- P3H2 (prolyl 3-hydroxylase 2)
- ME1 (malic enzyme 1)
- LDLR (low density lipoprotein receptor)
- AMD1 (adenosylmethionine decarboxylase 1)
- TFRC (transferrin receptor)
- CYB5A (cytochrome b5 type A)
- PPP1R3C (protein phosphatase 1 regulatory subunit 3C)
- CLU (clusterin)
- PEG10 (paternally expressed 10)
- ADGRG1 (adhesion G protein-coupled receptor G1)
- MAL (mal, T cell differentiation protein (MAL blood group))
- GALNT2 (polypeptide N-acetylgalactosaminyltransferase 2)
- FNDC3B (fibronectin type III domain containing 3B)
- PON2 (paraoxonase 2)
- PNP (purine nucleoside phosphorylase)
- PGAM1 (phosphoglycerate mutase 1)
- IGFBP3 (insulin like growth factor binding protein 3)
- SQLE (squalene epoxidase)
- P4HA2 (prolyl 4-hydroxylase subunit alpha 2)
- RCN1 (reticulocalbin 1)
- ASNS (asparagine synthetase (glutamine-hydrolyzing))
- EGF (epidermal growth factor)
- PI3 (peptidase inhibitor 3)
- ALDH1A1 (aldehyde dehydrogenase 1 family member A1)
- ENO1 (enolase 1)
- CDC42 (cell division cycle 42)
- TNFAIP3 (TNF alpha induced protein 3)
- NELL1 (neural EGFL like 1)
- GPX3 (glutathione peroxidase 3)
- ANXA6 (annexin A6)
- EIF4E (eukaryotic translation initiation factor 4E)
- FOLR1 (folate receptor alpha)
- TBC1D4 (TBC1 domain family member 4)
- TMED9 (transmembrane p24 trafficking protein 9)
- DHCR7 (7-dehydrocholesterol reductase)
- SRPRB (SRP receptor subunit beta)
- GUCY1A1 (guanylate cyclase 1 soluble subunit alpha 1)
- YWHAE (tyrosine 3-monooxygenase/tryptophan 5-monooxygenase activation protein epsilon)
- SCD (stearoyl-CoA desaturase)
- RHOB (ras homolog family member B)
- C1orf116 (chromosome 1 open reading frame 116)
- EAF2 (ELL associated factor 2)
- PDIA3 (protein disulfide isomerase family A member 3)
- OAT (ornithine aminotransferase)
- SLC7A5 (solute carrier family 7 member 5)
- AQP3 (aquaporin 3 (Gill blood group))
- CYP1B1 (cytochrome P450 family 1 subfamily B member 1)
- CCL2 (C-C motif chemokine ligand 2)
- JMJD6 (jumonji domain containing 6, arginine demethylase and lysine hydroxylase)
- S100A2 (S100 calcium binding protein A2)
- H2BC12 (H2B clustered histone 12)
- KDELR2 (KDEL endoplasmic reticulum protein retention receptor 2)
- GLIPR1 (GLI pathogenesis related 1)
- CALR (calreticulin)
- CTSC (cathepsin C)

Gene list: BRD-A18328003_GDC-0980_HA1E_24_h_3.33_um
